Gene list: GSE149075_3_v_4_foxa2_mouse
Species: Mus musculus (genes given as human orthologs)
Database: Harmonizome dataset RummaGEO Gene Perturbation Signatures
Description: rna seq wt gw4064 liver age 8 12 weeks vs rna seq foxa2 ko gw4064 liver age 8 12 weeks (RummaGEO, )
Study: GSE149075
Link: https://rummageo.com/term-search?q=GSE149075
Set type: gene perturbation
Association: gene-gene perturbation associations by differential expression of genes across RNA-seq samples from NCBI GEO
Measurement: gene expression by RNA-seq

Increased expression (35):
- TMEM71 (transmembrane protein 71)
- VNN1 (vanin 1)
- ADGRG2 (adhesion G protein-coupled receptor G2)
- TGFBR2 (transforming growth factor beta receptor 2)
- UGT3A1 (UDP glycosyltransferase family 3 member A1)
- KIT (KIT proto-oncogene, receptor tyrosine kinase)
- GMNN (geminin DNA replication inhibitor)
- APOA4 (apolipoprotein A4)
- EDNRB (endothelin receptor type B)
- JAM2 (junctional adhesion molecule 2)
- RSPH4A (radial spoke head component 4A)
- DLL1 (delta like canonical Notch ligand 1)
- CYP39A1 (cytochrome P450 family 39 subfamily A member 1)
- CERS6 (ceramide synthase 6)
- S100A10 (S100 calcium binding protein A10)
- HHIP (hedgehog interacting protein)
- TMEM229A (transmembrane protein 229A)
- RARG (retinoic acid receptor gamma)
- KCP (kielin cysteine rich BMP regulator)
- SLC6A9 (solute carrier family 6 member 9)
- TEAD1 (TEA domain transcription factor 1)
- C11orf86 (chromosome 11 open reading frame 86)
- PCP4L1 (Purkinje cell protein 4 like 1)
- TPBGL (trophoblast glycoprotein like)
- IGF2BP2 (insulin like growth factor 2 mRNA binding protein 2)
- SLC2A2 (solute carrier family 2 member 2)
- SYDE2 (synapse defective Rho GTPase homolog 2)
- RHBDF1 (rhomboid 5 homolog 1)
- TLE4 (TLE family member 4, transcriptional corepressor)
- PERP (p53 apoptosis effector related to PMP22)
- PTP4A1 (protein tyrosine phosphatase 4A1)
- PAX8 (paired box 8)
- ACSS3 (acyl-CoA synthetase short chain family member 3)
- DOCK8 (dedicator of cytokinesis 8)
- TBC1D24 (TBC1 domain family member 24)

Decreased expression (58):
- GNMT (glycine N-methyltransferase)
- ALDH1B1 (aldehyde dehydrogenase 1 family member B1)
- TMEM184C (transmembrane protein 184C)
- TMEFF2 (transmembrane protein with EGF like and two follistatin like domains 2)
- UBE2U (ubiquitin conjugating enzyme E2 U)
- HSD3B7 (hydroxy-delta-5-steroid dehydrogenase, 3 beta- and steroid delta-isomerase 7)
- GJB1 (gap junction protein beta 1)
- ADORA1 (adenosine A1 receptor)
- GSTK1 (glutathione S-transferase kappa 1)
- ABAT (4-aminobutyrate aminotransferase)
- APOA1 (apolipoprotein A1)
- SERPIND1 (serpin family D member 1)
- ST6GALNAC5 (ST6 N-acetylgalactosaminide alpha-2,6-sialyltransferase 5)
- SACK1F (scaffolding CK1 anchoring protein F)
- QDPR (quinoid dihydropteridine reductase)
- MCM10 (minichromosome maintenance 10 replication initiation factor)
- STEAP3 (STEAP3 metalloreductase)
- SERPINF1 (serpin family F member 1)
- ENHO (energy homeostasis associated)
- AGXT2 (alanine--glyoxylate aminotransferase 2)
- SLC67A1 (solute carrier family 67 member 1)
- NUP210 (nucleoporin 210)
- SLC1A4 (solute carrier family 1 member 4)
- CHIC1 (cysteine rich hydrophobic domain 1)
- REN (renin)
- CTSE (cathepsin E)
- NIPSNAP1 (nipsnap homolog 1)
- FOXA2 (forkhead box A2)
- ACAT1 (acetyl-CoA acetyltransferase 1)
- ASNS (asparagine synthetase (glutamine-hydrolyzing))
- KHDRBS3 (KH RNA binding domain containing, signal transduction associated 3)
- DPY19L3 (dpy-19 like C-mannosyltransferase 3)
- ADH4 (alcohol dehydrogenase 4 (class II), pi polypeptide)
- KLF15 (KLF transcription factor 15)
- AGXT (alanine--glyoxylate aminotransferase)
- WFDC12 (WAP four-disulfide core domain 12)
- GLS2 (glutaminase 2)
- AOX1 (aldehyde oxidase 1)
- QPRT (quinolinate phosphoribosyltransferase)
- PSMA1 (proteasome 20S subunit alpha 1)
- ALAS2 (5'-aminolevulinate synthase 2)
- PPIB (peptidylprolyl isomerase B)
- PANX2 (pannexin 2)
- ASS1 (argininosuccinate synthase 1)
- GOT1 (glutamic-oxaloacetic transaminase 1)
- TMEM63A (transmembrane protein 63A)
- EPS8L2 (EPS8 signaling adaptor L2)
- HTATIP2 (HIV-1 Tat interactive protein 2)
- UGDH (UDP-glucose 6-dehydrogenase)
- HCRTR2 (hypocretin receptor 2)
- PM20D1 (peptidase M20 domain containing 1)
- SERPINC1 (serpin family C member 1)
- APOH (apolipoprotein H)
- ADRB3 (adrenoceptor beta 3)
- MICU2 (mitochondrial calcium uptake 2)
- SLC22A4 (solute carrier family 22 member 4)
- RPL3 (ribosomal protein L3)
- CREG1 (cellular repressor of E1A stimulated genes 1)
